Organism: Homo sapiens
Source: Harmonizome dataset LINCS L1000 CMAP Chemical Perturbation Consensus Signatures
Set type: small molecule perturbation
Association: gene-small molecule associations by differential expression of gene following small molecule perturbation
Measurement: gene expression by L1000 assay

Increased expression (184):
CCN2, DUSP5, GEM, ACVR1, FOSL1, LIF, DUSP6, MAP4K3, TM4SF1, JMJD1C, CXCL8, CTSK, IL11, VEGFA, BHLHE40, PHLDA1, ARHGEF2, ELK3, METTL9, CREB5, MYC, FGFR1, CRY1, FZD7, BRIX1,
RHOQ, KRT33B, SOX9, FAM13A, TRDMT1, DUSP4, SSX1, IER3, GLS, DNAJC10, MAFF, BDH2, VEGFC, HMGA2, GFPT2, TRAF3, LAMA1, INPP1, RBM28, NFKBIA, WDR19, PLIN2, ALG13, KRT34, SLC16A4,
SUPT7L, XBP1, TTC28, TMEM243, FGF2, SMARCA1, BLTP1, NFKB1, CD55, YRDC, SOD2, HNRNPDL, KRT38, POLR3E, NT5C2, RAN, PTPN12, PHC2, HIF1A, STC2, ANK2, BACH1, SALL1, NAV2, ALX1,
TAF9, PIK3C3, AGR2, CD34, SPRY1, SNAPC1, NFKBIE, VIM, NOC3L, BBIP1, SPRY2, PXDC1, LARP6, NLRP1, SAMD4A, RND3, EMP1, GCFC2, MED17, ARMCX3, MSANTD2, TCEAL9, REV1, EXOC7, TASOR2,
JARID2, RRP12, BMPR1A, DDX10, DYRK3, TRIM44, SULT1C2, NSMCE4A, ARID5B, ITGA10, NCKAP1, GSTO1, ASB9, GSAP, ADAM12, PHLDA2, IRS1, FHL2, SDR39U1, TRIO, ARMCX2, SERPINB1, ZNF84, TRMT61B, DUSP14,
MAGI2, TMEM135, RTN4, DYNC2LI1, TVP23B, SMAD3, CCNT2, ICAM1, ECT2, NFATC1, CEP170, PPRC1, ODR4, TNFRSF9, MREG, RASAL2, TLCD3A, UAP1, THBD, LRCH3, MANSC1, MCOLN3, ZNF334, EZR, BTN2A1,
LAMTOR3, TMEM185B, HMGCS1, ARMCX6, ARMCX1, IST1, SPART, HOMER1, TLE1, EEF1AKMT3, SH2B3, CASD1, WDFY3, SPHK1, WDR45, STK32B, CCN4, TIMP3, CYP1B1, BDNF, SSX3, EEF1E1, NCK2, GLRX, PDLIM4,
TACC2, SATB1, PUS1, KERA, RASA2, HK2, TMEM43, MAK16, RAB7A

Decreased expression (275):
PRKACA, CTSD, ASF1B, MOSPD3, SSNA1, XRCC3, ONECUT1, AAAS, PKMYT1, NRBP1, DENND1C, CLPTM1, SLC7A4, OAZ2, USP5, CD81, WNT4, ILK, GPRIN2, PYCR1, PTCRA, SLC2A8, GNG3, PDE6A, CORT,
FDXR, BMP15, GAD2, UBE2S, SLC26A6, SNRPA, MXD3, ZFTRAF1, ATOH1, TAAR5, BSCL2, CDT1, ADAP1, IL10RB, SLC25A28, KIFC1, PEX2, LMAN2, WNT7A, PILRA, ATP5F1D, FKBP8, MIIP, ALS2CL, PLPPR3,
SGTA, CENPA, PGPEP1, PPDPF, AP2M1, SYK, CDCA3, PAK4, MKI67, TMEM59L, NCAPH2, GCNT4, ADISSP, NCR2, RXRA, GNAO1, CEBPA, EPB41, MAPK11, SLC13A4, SLC25A23, CALM3, TUBB4A, SCAMP2, TMED9,
EPN1, MGAT3, SAC3D1, GRB2, DCAF15, E2F1, WDR62, OXT, ABCB8, GTPBP3, APLP1, RPUSD2, ABCD1, GLE1, TNNI3, CACFD1, HTR3B, GIPC1, ABCA7, ARMC7, BAK1, PLK1, RASSF7, LMNB1, EEF1A2,
POLR2E, MED9, DBP, MYDGF, CLPB, LRCH4, GP9, BSG, DOLPP1, PLEKHJ1, SCARB1, MAP2K2, PIK3R2, SLC16A3, DOC2B, GPC1, GSTM2, GIT1, SNPH, TOMM40, PRDM12, VIPR1, SRY, KCNAB2, CENPO,
FZR1, MMP17, SLC17A4, JPT1, NDST1, PPP6R1, RAB3A, ASIC2, RBM42, ADAM29, TMEM53, LINC00623, SIL1, RABL6, SLC9A3, THOP1, ISOC2, CBX2, ZBTB48, ILRUN, SP4, SLC22A14, LIN7B, MAP4K2, CYP4F12,
RAB11B, GIPR, C1orf35, GFI1, LMTK2, IDH2, ANKRD53, GNAI2, MAST1, LIMS2, TRAIP, PITX3, PCDHA6, TEDC2, ABHD8, U2AF1, PRKCG, UGT2B17, GSTM1, CCDC85B, TST, CKAP2, PCYT2, GPM6A, BCORL1,
PYCR3, LIG1, ATP6V1A, MGAT1, TARS2, GJA8, SIRT6, ISG15, NTSR2, HRAS, PGBD5, SLC4A3, OASL, RPS6KB2, GFUS, PLXNB3, CPTP, USP39, AP2S1, GFM1, SSTR4, CXXC1, PRORP, PBX3, CAMK2G,
CASZ1, EMC9, SLC25A10, MYBPC3, ZNF444, GRHL2, GPR137, MRM1, PRPH, RECQL4, DOHH, NOX1, SSBP3, ADGRL1, PFDN6, PPIL6, TONSL, TARDBP, SH2D2A, CALB2, ACOT7, PCBP3, MMP28, OSBPL11, ANAPC2,
H1-10, EPHX1, PWWP3A, KCTD17, ZNF446, PRODH, GJA3, DDX49, SUPT6H, CEND1, MBD3, PPIG, SIT1, CNTFR, PNPLA6, FASTK, NUP98, RPL3, LILRB1, CBARP, TBC1D29P, PHF7, PNPLA2, ANGPT4, HMX1,
HERC5, CINP, DCXR, GTF2F1, HSF1, TAF10, AMH, MRPL4, GID8, CD101, NSF, RNF31, HGH1, BRSK2, RBM38, MEG3, P2RX3, PRRC2A, LIMK2, SAP18, IFIT1, SCN10A, PSPN, FOXL2, CALY

Gene set: BRD-K01371603
